K562 DROXINOSTAT 10UM 24H
Homo sapiens, Enrichr library Sciplex Drug Perturbation Signatures 2025

Set type: genes differentially expressed after treatment with a drug or compound
Resource: https://jaspar.elixir.no/

Up-regulated or higher (499):
AAK1, ABHD2, ABHD5, ACIN1, ADAM10, ADGRE2, AFDN, AHI1, AKAP12, AKAP8L, ALDH1A2, AMN1, ANK3, ANO10, ANTXR2, ANXA2, APAF1, APLP2, ARHGAP21, ARHGAP25, ARHGAP6, ARHGEF12, ARIH1, ARL13B, ARL8B,
ASCC3, ATG10, ATOSA, ATP2B1, ATP6V0B, ATP6V1A, BACH2, BCAS3, BCAT1, BCL6, BLVRB, BMP2K, BMPR2, BRD10, BRD4, BRIP1, BSG, BTBD1, BZW1, CALN1, CALR, CALU, CAMK2G, CANX, CASS4,
CAVIN1, CCDC32, CCNY, CD164, CD44, CD55, CD59, CD84, CDCP1, CDH12, CEP162, CEP95, CFAP161, CFDP1, CHCHD2, CHD6, CLEC16A, CLIP2, CNKSR3, CNOT10, COL6A3, COMMD1, COP1, COPA, COPE,
CORO1C, COX5B, CPEB4, CPED1, CPOX, CR1L, CRADD, CRK, CTNNB1, CTSB, CTSD, CTSL, CYB561A3, DAB2, DCAF10, DCAF7, DCBLD2, DCHS2, DCP1A, DENND4C, DFFA, DIAPH1, DNAJC1, DNAJC7, DNAJC8,
DNAJC9, DNHD1, DNM1, DSPP, DST, DYM, DYNC2I1, ECI2, EFL1, EIF2A, EIF3A, ELL2, ELP2, ELP3, ELP4, EMC3, ENO1, ENSA, EP400, EPHB6, ERGIC1, ERI1, ESCO1, EXOC6B, FAM13A,
FAM178B, FAXDC2, FBXL13, FBXL18, FBXO22, FCHSD2, FER, FGF13, FIRRM, FLNA, FLNC, FNDC3B, FRMD3, FSCN1, FTH1, FTL, GALNT11, GALNT6, GAPDH, GATA1, GATAD2B, GDAP2, GDF15, GFOD1, GFRA1,
GIGYF2, GLG1, GLO1, GLS2, GMDS, GMPR, GNAS, GNGT1, GOLGA3, GOLGA4, GOLPH3, GOLPH3L, GPC5, GPR107, GPR75-ASB3, GRAP2, GRB2, GREB1, GRIK1, GRINA, GSTO1, GTF3C4, H2AC6, H2BC8, H4C8,
HBA2, HBE1, HBG1, HBG2, HBS1L, HDAC8, HELZ, HERC1, HIPK2, HIVEP1, HM13, HSP90AA1, HSP90B1, HSPA5, HYOU1, IBTK, IFRD1, IGF2R, IL1RAPL1, IL6ST, ILRUN, IQGAP1, IQGAP2, IRF2BPL, ITGAV,
ITGB5, ITPR1, JAK1, JARID2, KANTR, KATNIP, KCTD20, KDM7A, KGD4, KIAA0513, KIAA1958, KIF2A, KIF5B, KIFC3, KLF6, KLHL24, KLHL5, KMT2E, KRT18, KRT19, KRT8, LAPTM4B, LGALS8, LIMS1, LINS1,
LMNA, LOC112694756, LPGAT1, LRP12, LRRC4B, LTBP1, MACC1, MAML3, MAN1A1, MAP2K1, MAP2K5, MAP3K7, MAP4K3, MAPK1, MBD5, MCFD2, MCL1, MED15, MED27, MEGF9, METAP1, MFGE8, MIB1, MICU1, MINDY2,
MTERF1, MTHFD2L, MYL12A, MYO18B, MYO1D, MYOF, N4BP2, NABP1, NANS, NBAS, NBR1, NCOA3, NCOA6, NFATC2IP, NLK, NME7, NOSTRIN, NPRL3, NQO2, NUDT3, NUP58, NUP62CL, OSBPL6, OXSR1, P4HA1,
P4HB, PALB2, PARD3B, PARG, PCMTD1, PDCD6, PDIA6, PDLIM5, PHF12, PHF20, PHTF1, PICALM, PIGL, PIGU, PIKFYVE, PLEC, PLIN3, PPARGC1B, PPP1R12A, PPP1R12B, PPP2R5C, PPP3CA, PPP4R2, PPP6R3, PRDX5,
PRKCA, PRKCB, PRKCSH, PRKN, PRPF38B, PSMD11, PSME4, PTPN1, PTPRH, R3HDM2, RAB18, RAB40C, RAB6A, RAB7A, RALA, RAP1B, RBBP5, RBM18, RBM6, RELN, RERE, RGS20, RHAG, RICTOR, RLF,
RMND1, RNASE3, RNF145, RNF168, RNF213, RNF214, RNGTT, RPL13A, RPL18, RPL28, RPL3, RPL30, RPL34, RPL38, RPL8, RPLP1, RPS11, RPS14, RPS17, RPS18, RPS2, RPS21, RPS29, RPS3, RPS6,
RPS6KA3, RPS6KB1, RPS8, RRAS2, RSF1, RTN4, RTTN, RUSF1, RYR1, SACM1L, SAMD4A, SAMD8, SBNO1, SCAF4, SCG3, SCYL2, SCYL3, SDCCAG8, SEC24D, SEC31A, SEL1L, SEM1, SEMA3C, SET, SFTPA2,
SGMS1, SH3GLB1, SHQ1, SIN3A, SLC10A7, SLC1A5, SLC24A4, SLC25A1, SLC25A16, SLC25A37, SLC2A3, SLC35E1, SLC35E3, SLC3A2, SLC6A8, SLC7A11, SLCO2B1, SLMAP, SMARCC2, SMYD3, SNF8, SORCS1, SORT1, SPG11, SPG7,
SPRED2, SQLE, SQSTM1, SRFBP1, SRGN, SS18L1, SSBP4, SSR1, SSR4, ST3GAL1, ST6GAL1, STAT2, STEAP1B, STON2, STT3B, STXBP5, SUPT6H, SWI5, SYAP1, TADA3, TAF12, TARS1, TBC1D22A, TBX19, TCEA1,
TCF20, TENM1, TFF1, THSD4, TIMP1, TMBIM6, TMED8, TMEM156, TMEM41B, TMSB10, TMX2, TNKS, TNRC6C, TOB2, TOR1AIP2, TP53BP1, TPM3, TPP2, TPST2, TRIM25, TRIM27, TRIO, TRMT61B, TRPV2, TSC22D1,
TXNIP, UBA6, UBB, UBC, UBE2H, UBE2L3, UBE4A, UBR4, UBXN4, UGGT1, UPF2, USO1, USP9X, VEPH1, VEZT, VGF, VIM, VPS13C, VPS41, VPS53, VPS72, VWA8, VWDE, WAPL, WASL,
WDR26, WDR43, WIPF3, WWC2, XPR1, XRN1, YME1L1, YRDC, YWHAZ, ZBTB20, ZC3HAV1, ZCCHC7, ZFC3H1, ZFP36L1, ZMPSTE24, ZNF217, ZNF277, ZNF445, ZNF627, ZNF638, ZNF721, ZNF81, ZSWIM6, ZSWIM8

Down-regulated or lower (500):
AARS1, ABCC4, ABL1, ABL2, ACACA, ACLY, ACO2, ACSL3, ACSM3, ACTN1, ACTN4, ADAM17, ADARB1, ADCY7, AGAP1, AGAP3, AGO2, AGO3, AGPS, AHCYL1, AIG1, AKAP8, AKAP9, ANK1, ANKRD11,
ANP32B, AP3B1, APOC1, APTX, ARHGAP11B, ARHGAP24, ARL15, ARPC2, ASH1L, ASPM, ATAD2B, ATAD5, ATP2A2, ATP5MC3, ATRX, ATXN2, AVL9, BAG4, BAZ1B, BCL7C, BCR, BICRAL, BLM, BLTP2, BPTF,
BRAF, BRCA1, BUB1, CAPZB, CASP8AP2, CBFA2T3, CCAR1, CCDC137, CCDC6, CCDC88A, CCNI, CCT2, CD2AP, CDC123, CDC25C, CDC42BPA, CDC42SE2, CDIN1, CDKAL1, CELF1, CELF2, CEMIP2, CENPC, CENPE, CENPF,
CENPP, CEP192, CEP295, CEP350, CEP85L, CERS6, CFLAR, CHCHD3, CHD1L, CHKA, CHPT1, CHST11, CKAP5, CLASP2, CLOCK, CLPTM1, CMIP, CMSS1, CNST, CNTNAP2, COMT, CORO2A, CPSF1, CREBBP, CRKL,
CRLF3, CSE1L, CSNK2A2, CTCF, CTDSPL2, CTPS1, CTSC, DARS1, DAXX, DBF4B, DCUN1D1, DDX39B, DEAF1, DENND1A, DENND5A, DGCR2, DGKH, DGLUCY, DHRS3, DHX15, DIAPH3, DKC1, DLG1, DLGAP3, DNM2,
DOCK8, DOCK9, DRC8, E2F3, EFTUD2, EGLN1, EHBP1, EIF2S2, EIF3K, EIF4B, EIF4G1, EIF4G2, EIF5B, ELOVL6, ENOSF1, EPB41, EPC2, ERC1, EVI5, EVL, EZH2, FAF1, FAM13B, FAM168A, FAM171A1,
FAM193A, FANCA, FANCI, FDPS, FKBP5, FOXK1, FOXK2, FUS, FXN, GAB2, GABRG3, GDA, GLYR1, GNAQ, GNB1, GNPDA1, GPATCH4, GPBP1, GPHN, GPR137, GTF2F2, GTF3C2, HCFC1, HDAC4, HIP1,
HLA-E, HLCS, HMGA1, HNRNPD, HNRNPF, HOOK2, HP1BP3, HPCAL1, HSPA9, IARS2, IGF2BP3, ILF3, IMMP2L, INO80, INTS4, INTS6L, IQCB1, ITGB3BP, JMJD1C, KANK2, KANSL1, KATNBL1, KCNQ5, KDM1B, KDM2A,
KEL, KHDC4, KHDRBS1, KIF13A, KIF14, KIF18B, KIF2C, KLHL23, KNL1, KPNB1, LARS2, LCLAT1, LCOR, LDHA, LDLR, LIN28B, LIN9, LNPEP, LONP1, LPIN1, LRCH3, LRIF1, LRRC41, LUC7L, MACF1,
MACROD1, MAN2A1, MAP3K14, MAP3K20, MAP4K4, MAST2, MBNL1, MCAM, MCM4, MCPH1, MCU, MED13L, MGA, MGAT5, MKI67, MMAB, MPHOSPH9, MRPL13, MRPL42, MRPS25, MRPS27, MRPS35, MSI2, MTHFD1L, MUSK,
MYLIP, MYO9B, NAP1L1, NASP, NCAM2, NCAPD2, NCAPG2, NCKAP1, NDUFAB1, NDUFS4, NETO2, NFATC3, NFIA, NFX1, NIBAN1, NMT1, NMU, NNT, NOC2L, NOL10, NOL9, NR2C2, NR6A1, NRDC, NSD1,
NSD2, NSD3, NSMAF, NUP160, NUP210, NUP98, OLA1, OSBPL3, OSBPL9, PA2G4, PAK1IP1, PARP4, PARPBP, PBRM1, PCDH9, PDS5A, PDSS2, PDXDC1, PEX14, PHACTR4, PHC3, PI4KA, PIAS1, PIK3CB, PIP4K2A,
PIP5K1B, PITPNA, PKIB, PKM, PKN2, PKP4, PLAGL1, PLCD1, PLCL1, PLEKHA5, POGZ, POLA1, POLE2, POLR1A, POLR3A, PPA1, PPIG, PPP1R9B, PPP2R5E, PPP6R2, PRKAR1B, PRKRIP1, PRMT3, PROC, PRPF40A,
PRPF8, PRRC2A, PRRC2B, PRRC2C, PSMD5, PTER, PTGES2, PTPN7, PTPRA, PTPRB, PUM1, PUS7, QSER1, RABL6, RAD18, RANBP9, RAPGEF2, RBM15, RBM20, RC3H1, RC3H2, RCL1, REV1, REV3L, RFWD3,
RHD, RNF121, RNF138, RNF157, RNF24, RORA, RPAP2, RPL19, RPL22, RPL27A, RPS4X, RPS5, RPSA, RREB1, RSL1D1, RSRC1, RSRP1, RTF1, RTN3, RUSC2, SACK1A, SAMSN1, SBNO2, SCAF8, SCAI,
SCAND3, SCAP, SCARB1, SCFD2, SCMH1, SCN9A, SEC61A1, SEH1L, SEMA4B, SENP6, SEPTIN9, SETX, SFXN5, SH2B3, SH3D19, SINHCAF, SIPA1L1, SLAIN2, SLC16A1, SLC20A1, SLC25A21, SLC6A6, SLF2, SMAP2, SMARCA4,
SMARCC1, SMCHD1, SMIM44, SND1, SNX25, SP3, SPIDR, SPTBN1, SPTBN2, SRPK1, SRPK2, SRRM2, SRSF4, SSBP3, STAG2, STAU1, STIM1, STK24, STRBP, SUGP2, SUSD1, SUSD6, SYK, TAC4, TACC3,
TAF15, TBC1D4, TBC1D5, TBCA, TBCD, TCF12, TET1, TET3, TFCP2, TFDP2, TFPI, TFRC, TJP1, TMC6, TMEM108, TMEM131L, TMEM135, TMEM158, TMEM209, TMEM39B, TMOD3, TNFAIP8, TNPO2, TNPO3, TPX2,
TRAP1, TRAPPC12, TRAPPC9, TRIM33, TRNAU1AP, TRPM7, TSPAN14, TTC28, TUT4, TYW1B, UBA2, UBAP2, UBE2D2, UBE2D3, UBE2E1, UBE2E3, UBE2R2, UBE3C, UBE4B, UBN1, UBR3, UNC13D, UPF3A, URB1, USP15,
USP25, USP32, USP34, USP47, USP48, VAPA, VIRMA, VKORC1L1, VRK1, WASF2, WDFY2, WDR33, WRN, WTAP, WWOX, XRCC5, YLPM1, ZCCHC10, ZFPM2, ZNF106, ZNF609, ZNF644, ZNF804B, ZRANB3, ZYG11B
